# KATNA1

Organism: Homo sapiens
Source: CM4AI KOLF21J CRISPRi Gene Perturbation Atlas, Harmonizome

Up-regulated genes (278):
RASSF10, IGF2R, TUBA3D, OR2AT4, PHAF1, ARG1, SERINC4, GLRB, TTC16, HLF, PTPRN, C1QTNF7, SLA2, GPRC6A, NLRP14, G0S2, TUBA4B, EXTL1, TEX19, APBB1IP, ALDH8A1, IL12A, SLC6A2, FNDC1, SLC30A4,
LTO1, ZMYND12, FLT1, DUSP26, ATP5MGL, TEX29, DOCK1, H4C2, COL4A6, EEF1G, PPP1R11, RNF121, PYGM, AGR2, SIX2, FAM228A, CAPS, CCDC184, RTL9, NOXO1, ADIRF, ZMYND15, CFAP61, CD300LF, MEIOB,
GALNT15, GPRASP3, TEKT2, GAD2, CXCL1, TMIGD3, PVRIG, H3-5, TXNDC15, GCKR, PKD2L2, APOA1, NAA11, ZIC4, GAGE10, PTPN20, PTPRH, LITAFD, FRMPD2, ZNF132, ZNF570, KCTD16, CD8B, WNT5A, FBXW12,
ITGB3, GRM2, VSX1, CRYBA1, MDFIC2, RHOXF2, LRRC43, SHE, SULT1A2, LVRN, SLC1A2, OR52A5, MBOAT4, CES3, PRDM1, ZEB2, TPH1, YWHAZ, SPATA22, VAV1, RFXANK, HSPA1L, CNTNAP4, ASPSCR1, CLDN22,
KCNK15, ASIC2, MMP10, SYCE3, FN3KRP, DNAH10, ACADL, CDH10, TIGD3, IRX1, TMEM212, KCNJ8, SLCO2B1, PPRC1, OR52E5, OPRL1, MRLN, RNF112, MYBPC3, ADM5, VENTX, BGN, C10orf67, CYP4Z1, SULT1A3,
CLCNKA, PDCD1, RB1, HNRNPA3, MTBP, TRIM72, MS4A12, CNGB1, WSB1, FOXS1, HCN3, PSORS1C1, CPA2, SPINT2, EPHA5, RNASEL, PMCH, HCRT, RIIAD1, PRM2, HAL, DNAJC24, TSSK1B, CPXM1, TBC1D3L,
FAM107B, KLK4, OPRK1, HYAL3, CYP3A43, TCAP, CD68, UBE3D, ABCC12, XKRX, ERVW-1, ADGRG1, FAM163A, RPUSD1, RIPOR1, HRH2, OR5H2, LAIR1, STAB1, SLC47A1, ITPKA, SDS, HES7, BLOC1S3, ZNF597,
KCNMB1, SERINC2, PCDHGB3, PDE7B, TPBGL, GABRR1, RASA4, MECOM, SMIM45, COL26A1, TDO2, ST8SIA4, ITGB7, TAS2R20, AHSG, OR5H6, FCN3, CASP4, SLC23A3, CALHM3, GJA4, FNDC3A, RAPGEF3, PNLIPRP2, MPL,
GOLGA8T, SLC75A1, ZNF875, PNRC1, GRID2, PTGER4, SNPH, IDI2, MPPED1, FABP12, SOSTDC1, CLPX, DPP10, SYTL5, ANO3, HUS1B, TMEM233, ARF3, FPR1, LRRC46, TRPM8, SLC6A1, KCNA5, SEC11C, TCEAL4,
HGD, ITCH, IL9R, GOLGA6C, CCL25, UHMK1, TMPRSS11E, ALDH3B1, POTEI, ADCK5, CXCR2, LCP2, SEC14L4, CSAG1, ALOX15B, SLC22A24, SAMD5, TOMM20L, NDUFA12, SAP25, SAMD11, GSAP, THPO, SCN1B, NGB,
SS18, GUCY2F, UBA7, TMIGD2, BICD1, LTC4S, SAMD15, GPR34, TBXA2R, RWDD3, COL6A6, CYP2D6, PRAP1, CDKN2A, PRR4, SIGLEC15, POU3F2, GABRB1, RAB4B, NPSR1, FBXL22, AMBP, SH3TC1, P2RY6, ROM1,
VSTM1, ORM2, LY86
